# GSE172016 2 V 5 PACLITAXEL HUMAN

Organism: Homo sapiens
Source: Enrichr library RummaGEO DrugPerturbations 2025
Set type: genes differentially expressed after treatment with a drug or compound
Resource: https://rummageo.com/

Up-regulated or higher (998):
ZNF232, UPK1B, TP53INP2, NBPF3, MYO6, RAB40B, ZNF215, ZNF566, LRPPRC, THBS1, SLC22A31, DMRTA2, ARHGAP26, MX1, SEC14L1, B4GALT1, TSPAN9, SYNE1, EXT2, MCAM, ACVRL1, MCC, CLN5, SH2B3, DSEL,
PDE3A, FZD6, ADAP2, ANO10, KAT2B, SEMA4F, ARHGAP24, SFRP1, GAL3ST1, NTN4, EOGT, VWA5A, CCDC80, CCN2, LDLR, CXXC5, MCTP2, VSTM2B, GALNT2, ARAF, IL31RA, TAPBP, APOBEC3D, APBB1IP, E2F2,
DISC1, HLTF, SPAG1, GPR153, PHLDB2, CXCL6, MAP7, KATNA1, TENM3, CAMK1D, GINM1, INAFM2, PIANP, CHORDC1, ATAD3A, PPARGC1A, SOAT1, TCTN2, PRODH2, TNFRSF19, STAT3, IRF6, SUSD5, NUP35, MSRA,
NDUFV1, CXCL16, ESRRA, ATRNL1, PPM1K, APEH, NUCB2, IPO13, BLVRA, ARK2C, ITPRID2, CRIM1, APLP1, IGDCC4, CDR2, SLC52A3, NEGR1, COPS7A, MYO10, PPARG, SEC14L6, TGFB2, LRFN5, UBTD1, NBR1,
JADE2, LIX1, COG3, SLC15A3, KAZN, CFAP36, DEF6, CX3CL1, HOGA1, PPP3CA, KCND1, NDRG2, FAXC, GNE, SLC46A3, ANKRD34A, TCEAL2, PGAP6, IL13RA1, LLGL1, TTC21B, HLF, HMOX1, SAMD11, ITGA1,
SH3TC1, GPBAR1, IRF2BP1, NDUFA10, TMEM63A, PITRM1, DPYD, XKR7, TRAF1, SLC22A5, DLG1, DPYSL2, RFTN1, ZNF772, HID1, TARS2, BMERB1, GUCD1, VDR, S1PR3, TEF, TLX3, PICALM, TBC1D4, SMTN,
ARHGEF7, KCNAB2, HSPA12A, COL12A1, CACNA2D4, HACE1, FKBP10, ANKRD2, TRPV2, EXOC6B, DENND4C, MVP, PRKAG2, CDKN1B, TMEM237, STARD8, HDAC5, ELL3, TMEM52B, CXCL12, SLC39A6, CD82, EVPL, SLC17A3, EMB,
PRSS23, LIMS2, CLPX, CHEK2, HERPUD1, PRRT3, FAF1, GLDC, GK, FOXRED1, PRKCSH, PXMP4, RASSF3, SCO2, PDE1A, KPTN, KIF14, SPATS2L, ABLIM3, SERPINE2, PITPNM2, TGFBRAP1, HSPG2, CALCOCO2, RMND5B,
ZDHHC23, TTC39B, SLC39A7, ANGPTL2, KIF7, ARL6IP1, MMP19, F2R, EIF4E3, CHPF, CRTAP, SEPTIN4, LANCL1, SLFN11, GSTM4, DOCK9, PPT1, LSAMP, MOGAT1, ZNF618, SMIM29, TMEM163, SYNJ1, TRIM2, LRRC41,
PDHB, CSGALNACT1, VAV2, UCHL1, RNF115, KRT81, SV2A, AMIGO2, APOL6, C1R, SYT16, FGF13, CA4, ANKRD9, FMNL1, IQCJ-SCHIP1, OXR1, RNF19A, LLGL2, TRIQK, PITPNC1, KAT5, SDHA, SMPD1, ENPP4,
TBCD, PLPP2, LFNG, COLGALT1, IGFBP7, SRGN, GPC1, GOLM1, EXPH5, PAQR8, CHST11, ARHGAP4, VWA7, SGK1, MRC2, NLRP3, PARP16, CXCL3, PTPRA, TRUB1, GNAI3, TEX2, RAB11FIP5, RANGAP1, REEP2,
FAHD2B, IGSF8, FOXC2, HPCAL1, POU2F2, SUPV3L1, NLRC5, CLSTN2, TSPAN33, PIGK, FOXC1, WNT2B, ETFDH, STK32B, COMMD7, TRPS1, ARHGAP18, LRRK2, PRRG4, NF1, RBFA, EPG5, TCF7L1, CDCP1, TMED1,
RCN3, ETNK2, RAC2, MAP3K5, EXTL3, GAREM1, SLC35D1, SAPCD2, TNFSF13, ACBD3, VAV3, DENND3, OXTR, DENND4A, DIP2C, SLC22A15, ATP5F1B, MOGS, KMO, FBN1, AIFM2, PDSS1, RASSF4, PTPRE, UFL1,
ST6GALNAC4, CLCN5, WNT10A, FN3KRP, RHOD, TMEM86A, IFIT2, CNKSR1, SQOR, XDH, PAQR5, FREM2, BRME1, LNPEP, DRAM1, FOXP1, APOL1, ELFN2, GNPDA1, EFNB2, PLEKHA5, LAMB3, CALCRL, SNX10, KHDRBS3,
ACADVL, COL1A1, MID2, OLFML2B, TSPAN1, HSD3B7, PPM1L, STON2, EFEMP2, TLCD4, ZC3H12A, CCND3, PRDM8, ADAMTS16, DGCR2, ZNF503, ADAMTSL4, NAV1, ACADSB, SSBP3, SAR1B, LIPE, NACAD, TMED9, TFCP2L1,
PLEKHH2, GABARAPL1, CCDC50, PPP4R1, NDUFS2, NIBAN2, OGDHL, ADAMTSL1, LIMA1, RRM2, LPCAT3, DOK4, PTPRM, ATP10D, GMDS, AAK1, GLT8D2, CYP27A1, ZNF853, RGS2, SIL1, MST1R, PGM2L1, ABCF3, MPP2,
LRP10, RELN, HACL2, ARHGAP44, P3H1, FAIM, LRG1, KAZALD1, ARK2N, GLIS2, TRIM8, TMEM62, SLC1A4, ATP10A, PPP1R13B, RAB27A, AGAP2, TAOK3, SLC16A7, EDIL3, SUN2, ICA1L, CREB3L1, BPGM, RGS9BP,
LYST, COL8A1, ACO1, PCYT2, SLC30A4, CCPG1, TUB, TBX15, POGLUT3, ARMC5, NFE2L3, KCNMA1, ATP6V1D, CD40, RUNX2, DOC2B, NFS1, PDHA1, LRRC1, LPAR1, GAL3ST4, LRFN4, RINT1, SORT1, KRT86,
ANPEP, DUSP15, PLPPR2, TRABD2B, FZD5, MEI1, PLEKHB1, MECOM, ROGDI, ERAP2, NEO1, FSD1, FSTL1, SUMF1, LRP6, ERAP1, MOK, GOLT1A, CLPTM1L, TFEB, MYLK, PEG10, EFHD1, DCTN2, CYTL1,
SUCNR1, SHH, STAM2, SPNS2, TLR4, KLF13, SYT14, DNAH2, PLPP1, CXCL8, TMX2, SCAP, DSE, ARTN, SHC3, SCARF1, SLC25A30, CEP44, EPS8, TRMT9B, P4HA2, ACSM3, PRRT1B, SGK3, HSPA5,
ARHGEF9, DNAJC6, FGFR4, DPEP1, RHEX, GDAP1, QSOX1, ARFGAP3, PTGDS, INHBE, CCDC125, STK32A, TLN2, SLC1A1, SAMHD1, FHIP1A, SYT15B, DTWD2, ITGA3, VAMP2, ACBD5, MUSK, TPCN1, PGF, CLIC4,
FGF11, SERPINA6, EHD4, STK11IP, HHIPL2, MKKS, MBNL2, IQGAP2, GNPTG, DUSP4, EDA, SYCP2, SACK1A, KCNJ16, SIPA1L2, RNF157, GALNT11, F2RL1, ACAA1, DDAH1, MSANTD3-TMEFF1, RASA3, MACROD2, AK5, CYP2U1,
C3orf18, ZHX1, E2F1, GABRE, FAM184A, MITF, SERPINA1, VPS13C, KIFC3, FUT8, RCOR2, SLC11A2, QKI, TK2, PLCXD2, LRRC43, AFTPH, GAS2L1, MINDY1, FAM131A, PHYHIPL, ABCB1, TMC5, ARFGEF3, SHOX2,
MRAS, CPT1A, ZBED2, NRP1, MANSC1, NAGLU, TNFSF12, CALHM2, TMEM25, ATP2C1, PLEKHA2, TRDMT1, PRSS56, PTPN14, GLIS1, ID4, CCM2L, TXNDC5, ANGPTL4, SPINT1, ARF6, NNT, PHF19, RAP1GAP, GPC4,
DYNC2LI1, FICD, COL13A1, AMPD2, SNPH, DMTN, RSU1, MYO1D, LYN, HACD3, ABCB6, H1-3, HINT3, SCGB1D1, CDC16, NDRG3, EPS8L2, AOPEP, KCNJ15, TTLL7, DMRTA1, ITGB4, LY6D, PTBP2, INHBA,
SCPEP1, C2CD4A, LOXL1, LRRC75B, GRAMD1B, SYNGR3, NPC1, NECAB3, AEBP1, MBOAT1, PLCD4, AKR1B1, COMP, AXL, CALU, TSC22D3, LRP11, ADGRV1, AGPAT3, IDH3A, CUL2, ANKRD62, DCBLD2, MAEA, MGLL,
ANTXR2, CDH17, COPG2, CXCL1, ESRP2, ANKRD54, GRB2, RBM3, PKDCC, RCAN1, SDF4, SCARF2, ST3GAL5, IGFBP4, CDCA8, SMOC1, NCMAP, ACACB, MCM5, PTGS1, PKHD1, MYRF, DNAJB11, DAB2, SLC25A37,
GUSB, GAS6, PLP2, ABTB2, ERLEC1, ELL2, RIN2, AGO4, THRB, ADCY6, RACGAP1, MAGED1, TNFAIP8, SPPL2A, C2CD2, COMMD8, ADGRE1, ANLN, SDC2, ICAM2, FCSK, GPR176, IL6, WDR76, ALAS1,
TTLL11, ADAM8, TTC19, ATP8B1, NAV2, IL1RAP, HHEX, KIF21B, CPQ, KIRREL3, EMC3, SPINT2, WDR91, HCAR1, PDCD6, ABHD12, DAGLA, SKIL, DHRS1, TNFRSF10C, NCALD, XYLT2, CD109, ANXA2, SPMIP5,
METAP1, B3GNT9, GATA2, MYH14, ATOH8, SIM2, TMEM9B, POMT1, SLTM, GSG1, GSDME, OTUB2, CDC42EP1, PLEKHA6, PTGR1, SCAMP2, FMNL3, SIDT2, GGT1, CAVIN2, SPOCK1, IFIT1, MCTP1, WFS1, AP2A1,
TFAP2B, TENT5A, PRKD1, PGM3, NRXN3, MMAA, GPR17, F2RL2, STARD3, CABCOCO1, CNTN4, CHRNB1, SPTBN2, NUBP2, PROC, FUCA1, ATP1B1, SPAM1, LEPROT, FAM3A, SEMA7A, CCDC74A, GALNT10, MRPS31, CD274,
SLC12A3, TSPOAP1, IFIH1, MAP2K5, DGKI, SLC8A3, STK17A, CA2, GPR68, IRAK3, CREB3L2, DOCK10, JAK3, CKMT1A, CPEB4, INAVA, GAS2L3, CDCA3, SLC4A8, FGD4, STT3A, P4HTM, USH1C, LMF2, CLSTN1,
PREPL, ALDH2, H2AJ, RIMS1, FHDC1, NOMO2, KRT83, KYNU, TM4SF4, RERG, SCML1, GALNT14, NPTN, MMP1, AFAP1L1, RMC1, RASGRP1, PCLO, RASGEF1A, LMO7, ACO2, SCAMP3, CRAT, CHRNE, NMU,
KCNE3, STING1, LMNB2, POGLUT2, ILKAP, PBX3, UPF3A, INPP5B, BCAR1, CSPG4, FGF5, ARID5B, RGL2, HOXA9, FOSL2, USP48, SPECC1, REXO5, C1S, MTMR10, AQP11, ABHD17C, TXNDC11, SEC14L4, NGLY1,
CTSL, STK17B, OXNAD1, DNAJC18, GFPT1, FNDC4, USP43, IFIT3, PPM1H, OTOG, EPB41L1, PLCB2, ESPNL, CYS1, TXNDC15, RAB42, RRAGA, SLC16A2, SGPP2, TAX1BP1, ASIC2, GUF1, KCNS1, DNER, AP1G1,
HOXB9, NHSL1, RETREG2, GPC3, GALNT6, KIF20B, SERPINF1, NT5E, NEURL1B, HNF1B, CNTNAP1, DDX39A, PPP1R15B, RCAN3, DERA, P3H2, CA14, KANSL1L, RGS3, ARHGAP29, ARHGEF16, CHSY3, UNC13C, B3GNT4, GRAMD2B,
MMAB, GRID1, FGB, PRCP, PHKA2, TBC1D15, KLF11, RYR3, ALG9, CARD10, ITGB1, RGPD1, ASNS, TCN2, ELOVL5, XKR4, UBA7, UCK1, SLC67A1, SLCO3A1, L1CAM, MLLT3, PCDHAC2, HAVCR1, MGAT4B,
PIK3R5, NEK2, ATP8B2, BASP1, FBXO8, CLPB, SLC39A13, CKAP4, ENG, MICA, EPB41L4A, TMTC2, TMEM170B, PPP1R14C, ZNF585A, VPS41, CKMT1B, PDZD2, RORC, THBS2, RNF182, SUOX, BIRC5, TRIM44, SLC4A4,
SYNGAP1, ERBB4, DOP1A, SPNS1, COQ9, CYBRD1, FOXO1, LRIG1, B4GALT4, CTHRC1, TM4SF1, EPHA4, TTC7B, EDN1, ABCA5, SNTA1, STARD7, MAN1B1, SEPTIN2, ITGB5, CDKN2C, HYKK, STK10, ANXA6, PTTG1IP,
TSPAN12, DRC10, PPP4R4, CTSD, SMARCA2, ZDHHC9, FAM20C, CS, CFB, C3, RCCD1, KIAA0040, ATP5F1A, FITM2, DLC1, SYT12, TMEM255B, MAZ, NCOA4, MAPRE3, HPSE, TRIM16, STIM1

Down-regulated or lower (913):
CLU, ITGB8, SEPTIN6, ACP5, A4GALT, ALPK3, MRTO4, IVNS1ABP, CHST10, ADAMTS15, ATF5, FZD1, HOXC10, HHAT, ITPR3, PFKL, TNFSF15, ZNF827, NPW, SLF2, EFHD2, MEX3A, SMIM30, DOCK6, PDGFB,
NFATC2, PARVB, LOC102724428, ARSG, MYCL, HAPLN3, DSPP, MARCKSL1, HS3ST3A1, TTC39A, DCPH1, CCND2, GPRIN3, GNAQ, KCNJ6, TRIM9, MEIS3, CCND1, EFNB1, ASPNAT, SLC12A2, NRG2, YAP1, CHMP1B, PYGB,
KLHL14, CP, PXDC1, MATN2, ARRB1, TFDP2, PAX2, PEPD, DTX4, RNF145, ACADS, IRS2, NRCAM, FZD9, PROK2, ADCY7, CLMP, WIPF1, FBLIM1, MSRB3, WNT5A, NPTX1, GRAMD1A, SH2D3C, AHNAK2,
ZNF469, CD248, MAP3K8, KCNG1, LNX1, SNN, FAM43A, TLE3, ALDH1A1, SLC44A3, CHRNA9, SACK1B, RTTN, MNMIP1, MPZL2, GDF11, SLCO5A1, INPP5A, SLC37A3, HMGA1, FOXG1, ZNF391, MOXD1, BRI3BP, RAB17,
OTUD1, NRARP, CHST7, ZMYM2, MISP, SPRY2, ADD3, SDC1, GATA3, ZNF761, LZTS3, DNM3, SULT2B1, P2RY6, MATN3, SLC8A1, TNFRSF21, SLC44A5, POLR1F, ZMIZ2, DHRS3, LMO4, CRABP2, PDK4, RAP2B,
RHOU, C1QTNF6, EMP1, DDI2, CAV1, TNFRSF11B, TMEM132A, CCDC91, STAT6, PADI2, SPRY1, SLIT3, ZFHX4, GUCY1A1, CRYAB, ARHGAP12, WNT7B, PSME4, SPRY4, FGFBP3, YBX1, CORO2A, PLXND1, FBXO17, TOX3,
DNMT3A, WTIP, LEMD1, PDE2A, ATF3, PLCB1, MKNK2, PAICS, CYB5B, ARNT2, SSR3, FLG, TAGLN, SHANK2, CPED1, TOM1L2, NOG, MYC, PPP6R1, NREP, HIF1A, TRANK1, BTN3A1, HCN2, TP53INP1,
NCAPG, GPR50, CERS1, FRMD8, ZNF28, CORO7-PAM16, WT1, RBFOX3, NEBL, SORBS2, ULK3, PLXNA3, ZNF616, CDK9, B4GALNT3, ANKRD44, FERMT1, RPRD1A, CTSO, KHNYN, GINS4, SRSF12, CCNT1, PLCH1, BLACAT1,
SDK1, PLPP3, NIBAN1, TNFRSF10B, SLIT2, PTPRS, TINAGL1, ZNF185, HS6ST2, NEURL1, LRIF1, GPER1, ZNF101, NDRG1, ERBB2, SLC4A7, AFF3, C1orf116, SLC25A23, MXRA5, AMOTL1, MKRN1, LDLR, IQCK, IFI16,
ASTN2, ABCC3, STARD4, PPP2R2C, ASRGL1, BARX1, ZNF114, DUSP5, ABCA2, LRRC25, ANKRD18A, EPPK1, CYP1B1, WSCD1, CD37, UBXN10, PGBD5, SPTLC1, EN2, KIAA1549, EPHA6, LRRN4, TNNC1, ERVMER34-1, TNFAIP2,
NINJ2, BEAN1, CCDC71L, DFFA, FSTL3, TNIK, FBN2, RPS6KA2, CA12, ACAD11, SLCO1A2, ADA, ARRDC3, BRIP1, TBX1, DNAI4, PREX2, ADCY5, FOXQ1, SRF, CACNA2D3, CYRIA, DPP7, BIRC7, THNSL1,
LAMA5, SLC2A3, IFT56, SLC16A1, MFAP3L, RNF217, DNAH1, PLEKHA1, HOOK2, LITAF, NELL2, TPBGL, LHFPL2, PHLDA1, HOXC4, LOX, MYL9, LTBP3, HIP1R, C12orf56, AK4, SEMA3C, ZNF84, POSTN, GJA1,
ZSWIM4, ADPGK, ADM, DOCK2, GRB10, TM4SF19, BDNF, NOS1AP, SP9, PLD2, NGF, KLHL13, PITPNM1, CXXC1, MFAP2, PDE4A, PABPC1, SKIDA1, PFKP, HEXIM1, PMEPA1, ENTPD1, FAM110B, PRR5L, ANXA1,
CYP2C18, PALM, COL16A1, KITLG, SCN4B, ZNF274, PRICKLE1, KCNK6, RPL7L1, RNF150, ASPH, NR3C1, SLC19A3, ABCC2, KCNG3, LIF, CXCR4, PRTG, HOXA1, PRG2, CLCN7, SEMA3F, DIRAS3, CAMK2N1, EGFL7,
DNAH5, CCN3, TIRAP, CDKL2, PLA1A, PRKCB, PRKAR1B, MREG, MAP3K15, WHRN, SLFN12, TNFRSF10D, SH3PXD2B, SLC4A11, MFHAS1, SLC12A7, IL1RAPL1, RXRA, SEL1L3, SMAD3, COL4A2, CLDN6, PRNP, FAM149A, G3BP1,
MMP24, LRRK1, HMGA2, PDCD4, MMACHC, PHACTR2, COLEC11, AP1S2, GPNMB, IGF1R, RECQL, MEPCE, FSCN1, NPR1, ADD2, FZD8, LAMC1, KDM4B, TIGAR, SCIN, OSBPL1A, FIGN, ZNF395, SRC, IGF2BP3,
PCDHB10, FAM169A, MICOS10-NBL1, DUSP10, TTI1, NXN, CAMK4, FBXO33, C8orf34, TNFSF9, ARHGAP6, TFAP4, FKBP5, KIAA1217, ARL4C, MYO1B, GALNT15, CALD1, SOX13, TSC1, TUBB2B, SAV1, VAC14, MLLT10, PCDHB14,
EPN2, ANK3, NAV3, EYA4, SOBP, HOXD10, LDB2, GPATCH2L, CRYM, MAP1B, NSUN7, GPR39, CLTRN, MBTD1, BCAR3, KLF5, TET3, TCIM, CRYBG2, ASB4, SLC26A2, ZSCAN1, SHROOM2, GAREM2, FAT4,
SETD7, MAT2A, PYGO1, GRB14, FAM107B, SNX8, DGCR6L, EPB41L4B, CTXN1, HDAC2, QPCT, FLNC, SBSPON, TNPO2, PLIN4, CELF2, RESF1, WDR82, EXT1, PGGHG, PLAG1, TCF7, PRDM11, ANKRD18B, RNF43,
DCP1A, RNF144B, FASN, MED16, SPX, SLC29A3, HOMER2, LAMB4, OLFM2, KCNJ2, DSCAML1, DLX6, JDP2, STC1, ADGRG1, DKK3, PUDP, LCA5, AKR1C3, TAL1, KCNH3, TAF7L, BCAM, SNCG, CNGA1,
TRPC4, HOXA11, MALT1, BCL11A, C3orf52, NFAT5, NKAIN4, PLEKHO1, MAVS, STC2, KIF18A, SESN3, TENM4, PACS2, CDK12, SERINC5, EFNA5, SLC7A5, CRLF1, SNCA, GSDMB, ABCA7, NR4A3, ERRFI1, TRIM5,
JUP, RHOBTB3, SLC6A8, TOP3B, ARID3A, KRT18, PHIP, MXI1, BCL6, HAND2, BTG2, TFPI2, WNK2, SRSF8, MLPH, RASGRF1, UBASH3B, SH3BGRL2, SEPTIN10, IAH1, PTPRF, DLX5, CDKN2A, FGFR1, FOXE1,
LYPD1, CAVIN1, ZFHX3, TM7SF2, HGH1, NUTM2E, GCH1, PROSER2, FOXD1, TRIM49C, ITGA5, GCC2, MEX3B, GAB2, TLR6, GDA, PBX1, SUN3, ARVCF, C5, MXRA8, EFR3B, ADRA2C, TXK, KRT8,
AHR, AMMECR1, CDH4, ADAMTS7, AKAP5, COL17A1, SGCG, PGM5, DMBT1, BHMT2, HERC4, KANK2, SGIP1, SOCS6, RGS17, NCS1, ATAT1, C14orf132, CASTOR1, RNASEL, PALLD, NFIA, RNF122, LAMA4, DARS1,
MFGE8, IGF2BP1, ZIC2, SHANK3, SESN1, KLHL23, SORBS1, TPD52L1, RCC2, LAMA1, DUSP12, ZHX2, IGSF9, FTH1, DNALI1, FGFR2, PRKCH, UXT, DUSP3, NADSYN1, SPARC, OSBPL5, ERO1A, MCL1, USB1,
GPRC5B, SLC34A2, ZNF81, VSIR, DAGLB, MICB, POU3F2, MFAP5, PRODH, FMN1, GAA, DYRK3, CUX1, DIPK2A, NKX6-1, CGNL1, WNK3, GLI2, MKX, SOWAHC, UMPS, SPTY2D1, EIF4EBP2, RGS5, ZNF813,
ZNF397, TERF1, NLGN4X, CLCN3, ANXA3, ARHGEF4, ADCY8, HTRA1, ACSL1, TUBAL3, PNMA1, CD8A, C22orf23, GRIN2C, FUT4, GALNT1, DUSP6, PTBP3, TLL2, NKIRAS2, WIZ, ZC3HAV1, TRIM7, FBXL19, TP53I11,
C1QL1, SLC39A10, ST6GAL1, PTPRB, BRWD3, OLIG3, MSX2, LRATD2, PPARGC1B, BCO2, ZC3HAV1L, OLR1, FAM117B, CPE, MALL, CXADR, NYNRIN, ZBTB20, TDG, MAL2, AKNA, SPTB, NOTCH3, EGFR, PAG1,
PARD6G, GPR160, HOMER1, SYTL2, KRT80, BRCC3, BTN3A2, GFRA1, INPP4B, GPR132, LONRF2, PDLIM1, ICOSLG, KCNK5, TNNT2, MDK, SPC24, BNC1, KATNIP, BDKRB2, BTBD2, APPL2, ISL2, NAB1, GPAT3,
DLX2, OBSCN, TRNP1, RGS4, NEK6, IGFBP2, GREM1, KDM5B, MGAT4C, ANO9, CTNNB1, COL26A1, CENPV, ZNF525, GPRC5A, APAF1, CCNJ, NCKAP5, DAPK1, EPHB2, HUNK, PCDHB13, LGALS12, GPX3, TMEM233,
TRIOBP, CASKIN1, CD33, TFAP2C, PNPLA3, CDK17, PM20D2, TGFA, ADARB1, NETO2, FYN, TES, ANO5, DDX60, FLRT3, SREBF1, CAND2, WLS, PLCD3, LIN28A, CILP2, DCLK1, HMX3, CPM, RBPMS2,
PITX1, LZTS2, VAT1, THBD, NFIB, SCARA3, PTX3, PLK2, NIPAL1, MMP2, JAG2, ADORA1, PAPPA, ALPK2, NPAS2, ADGRL2, CORIN, PITX2, NRIP1, RASEF, ATXN7L3B, FAM171A1, STOM, TRIB2, MMP11,
MTSS1, DRC11, LRP5, INA, SAMD9, FGFBP1, SAR1A, LOC102724023, PROX1, ITPRIP, PLEKHG5, CAPN3, RAB31, COL4A1, MACROH2A2, LRRC32, HPS3, DNAJC22, PCDH20, MSX1, BAZ2B, EPOP, TSPAN11, SCN3A, PCSK5,
COL5A1, SCAND3, ETV4, GABRQ, RIMKLB, CPNE7, TMEM164, SLC5A3, PNRC1, ZBTB10, KREMEN2, ZNF320, IL17RD, FOXA1, SLC43A1, DDR1, ARHGEF3, GYG2, FXYD6-FXYD2, SCD, DENND2A, MOB3B, ZSCAN18, PROS1, ADRA1D,
MRPL3, C1orf226, SRPK1, FLNA, RPS6KA3, GRPR, ATP9A, B3GNT5, CELSR3, SALL1, ERC2, SLPI, IGFBP5, OSR2, PCSK9, RND3, GBX2, THSD1, PIK3R1, RSL1D1, SINHCAF, SEMA3A, TXNRD1, TMTC1, SLC38A2,
SLC25A24, OTX1, ZNF608, MERTK, CDC50A, ITGB3, SLC18A3, HES7, CYP24A1, SOX4, FRAS1, NID2, RBM47, GABRB3, UBE2E2, LAMC2, MMRN2, DNAJA4, HSPB2, FAM53C, DENND2B, RDH10, DDX60L, SLC16A6, SLC27A2,
BST2, IGFBP3, YOD1, IRX4, VANGL2, KCTD15, GJB2, CYP2B6, SORL1, ZSWIM5, DSG2, STAT5B, PNPLA6

Study: GSE172016
